Set: K562 AC480 10NM 24H
Species: Homo sapiens
Database: Enrichr library Sciplex Drug Perturbation Signatures 2025
Set type: genes differentially expressed after treatment with a drug or compound
Resource: https://jaspar.elixir.no/

Up-regulated or higher (498):
CPQ, TRIP12, SIMC1, ERO1B, MAPK8, RPL15, CIP2A, RPL11, TAF1B, MAP3K7, DCAF7, RPS6, NSUN6, UBAP2, POTEF, DHRS7B, SLC22A23, ACOX1, SERPINB1, TRIT1, FAM178B, MELK, MACROH2A1, HIVEP1, FUT8,
DYNLL1, DOCK11, NOSTRIN, LRBA, STK38, SDCCAG8, SBNO1, H2AC6, CHD1, BLM, RAB10, TNIK, RCL1, SKP1, JAK2, BRAF, HSPA4, COX8A, SERPINA2, ZC3HAV1, TNRC6B, DDOST, RPS2, H2BC11, FAF1,
OSBPL6, ETV6, MTHFD1, TKT, COMT, NAA40, ELP4, NCALD, SSBP2, TFDP2, SQLE, CAAP1, MTR, SNX14, ATOSA, AP3B1, TMEM222, EDC3, HIP1, SPIDR, ASH1L, WDR33, HAT1, GFPT1, SMURF1,
CDC42SE2, TMTC3, PCDH9, MYOF, PACS1, CCNT2, LCOR, ASH2L, RPL32, F8, MSN, DNAJC7, B2M, PARD6B, IGFBP5, WDPCP, SEC62, UBN2, KIF14, LYRM4, TRA2B, PPP1R9B, SEC24D, SLC2A13, GYPE,
CHD4, YWHAZ, SLC27A4, MED28, ZBTB20, VAPA, PKP4, PSMA1, PLEKHA2, MBTPS1, CAMTA1, EIF3H, DOT1L, TRPS1, ZC3H18, CNST, NSMCE2, WDR26, EVI5, LDHD, ITGB1, NUDT4, PLCL1, AP2A2, MAML2,
HUWE1, SMAD3, EEF2, SCLT1, CCT4, CCNL1, CFAP36, CAPZA2, SENP6, PTCD3, OFD1, PRKAR2A, SIK3, POLR1B, MARK2, SFTPA2, SRBD1, EVL, MECP2, ZNF654, TP53BP1, NIPBL, PPP3CB, ATF7IP, AFG1L,
RAB31, ASAP1, TLE5, HP1BP3, INTS9, SAFB, RPS21, OGA, GSE1, TXNDC16, ZDHHC14, RNF111, SLIT2, KIAA1328, NLK, TCF7L2, H3-3B, PKN2, ATE1, STX12, TLK1, NEMF, CMSS1, CYBA, HNRNPUL1,
CLCN3, PAPSS1, SSX2IP, H2BC8, TRA2A, MEF2A, DDX46, SERTAD2, TMEM123, KLHL20, CFDP1, SNX1, SLC25A37, ZFC3H1, CEP350, FOXP1, MCM3AP, AMZ1, SETDB1, DAD1, SPPL2A, ZNF83, GNAQ, XYLB, HMGB2,
MEF2C, SEMA3C, STMN1, TLK2, ETNK1, LARP4, AGO2, CLSPN, SERINC2, CSNK2A2, TXNIP, TLN1, SMIM44, HSP90AB1, COLGALT2, KRT8, ARMC8, MYB, BSG, SMYD3, MAP4K3, CLTC, CBX5, ARL6IP6, HBA1,
RBMX, ATAD2, ZNF440, HOOK2, CBFA2T3, ANLN, EPB41L2, LARP1, MMS22L, TFCP2, H2BC15, SRRM2, NUCKS1, EXOC4, RNF138, CHML, VWA8, DCTN4, MYO1E, SLAIN2, FDPS, PTH2R, UBE2K, E2F7, GTPBP2,
ENPP3, CDC42, NT5C3A, PCBD2, UPF1, RNF157, ITFG1, CCAR1, PIP5K1B, SESN3, ASCC3, TANGO2, ANAPC5, SET, BBX, SMG7, ARID1A, DCUN1D4, SLC2A1, FANCA, APPBP2, SCAF4, NBEA, SLC7A5, UBAC1,
TYW1B, FAM13A, TEX9, SANBR, SLC39A9, RPS3, ATP6V0A2, HIVEP3, EPHB4, GMPR, EPC1, PSMB5, CSNK1D, ITSN2, ATM, RPL13A, ATP7B, EEA1, EP400, GRID1, ATAD5, TMED8, TGOLN2, COPB2, MAVS,
SLC35E1, SYNE2, NUP98, ANP32E, ELF2, CENPP, LNPEP, ZMYND8, LRRC58, PHF12, DHX9, NRCAM, CSDE1, CSPP1, DDX56, PXDN, ATAD2B, UTRN, FAM120A, PPP3CA, PPP2CB, MFSD12, NR2F2, TARS1, ZRANB3,
ST3GAL2, TRAFD1, NMNAT3, MYO3B, DNA2, PARD3B, BMP2K, UBE2B, PUM1, B4GALT5, KCNH2, VKORC1L1, HBG1, CENPF, GLYR1, TOP2A, USP9X, NUFIP2, PARP4, PTGER3, CKAP5, ZNFX1, CCNI, VEZT, FAM222B,
EXOC6, UGGT1, AOPEP, DLG5, SKAP2, ZNF217, ZFAND6, PTPRA, NCOA6, BCAS3, ADARB1, RPL23, JUP, GBE1, RPL27A, RPRD2, INTS1, BABAM2, CORO1C, ZKSCAN1, NUSAP1, P2RX1, CHPT1, GATA3, MCFD2,
RBM39, CDC42BPA, CBR4, MRPS25, ERC2, MAD1L1, FOXK2, PHLDB3, TBCA, ERCC1, COX6B1, TANC2, DNAJC6, ZNRF1, ASPM, WWOX, RPS8, SLC39A6, MPG, CERT1, CEP290, BRIP1, LETMD1, HACD3, CNKSR3,
AGPAT3, ZMYM4, XPO1, TOM1L2, ATOX1, MYL12A, SCAF11, SAP130, GLG1, SLC35A3, MARCHF1, DHDDS, RPLP1, RAD9A, SUZ12, P4HA1, IGF1R, NUP214, RPS24, TMEM245, AP3M1, TADA2A, RAB11FIP1, SUPT6H, USP34,
CARNMT1, TUBB, DIDO1, DNAJC1, MTDH, TFF1, SRPK2, ASF1B, NCOA3, PHKB, YDJC, HMGA1, GON4L, TM7SF3, SLC25A36, SIPA1L3, UBR5, DKC1, SCAMP3, MYO9A, CDC37, RESF1, PRRC2C, ADAM10, TRRAP,
CDC73, PAN3, EZR, TUT4, TBL1X, PPP4R3B, ATG10, ATP6V1C1, THSD4, CCSER1, NIPAL3, ARHGAP24, PMEPA1, RIPOR3, IGSF1, PA2G4, TCERG1, HLTF, SPTA1, NCOA1, UPF3A, MRPL42, PPP1R12A, HMMR, UBE2I,
TTC33, ATRX, NAMPT, CMC2, ST6GAL1, SMG6, RABL6, ZMIZ1, LRIF1, RORA, PTK2, SFMBT2, COQ4, BIRC6, STXBP4, IGF2BP1, SMARCC1, NPEPPS, CELF2, HPRT1, CS, GNPDA1, HNRNPU

Down-regulated or lower (499):
PICALM, RFWD3, CRKL, FNBP4, FASN, TXNDC11, FUS, BCAP29, ABL2, MACO1, ARPC5L, TRAM2, MOB3B, SLF1, GPBP1L1, MTHFD1L, IPO7, EPS15, MKLN1, LONP2, ATP5MG, SETD5, UBA2, HECTD1, SLC22A4,
KHDRBS1, GSK3B, RHOT1, RBBP5, ABI1, MED12, NDRG3, XRCC5, ANO10, KIF2A, TAC4, SLC6A6, SUCO, ATXN2, MAP2K5, RPF2, PRKCB, NUDT5, TET1, CDKAL1, FAM168A, NDUFAF6, ERC1, ARL15, MAPK1,
ELOVL5, HOOK3, MTREX, ZBTB35, RAD21, LRRC8B, PHYKPL, ARK2N, DSTYK, ATP1B3, MCM4, SUSD1, CLPTM1, HSPA5, HAUS6, KIF13A, PHTF2, DNAJC5, TBC1D14, SRPK1, SUPT3H, DNM1L, REEP3, PKIB, NFAT5,
MICAL2, NCOA4, USP6NL, CLCN7, KPNA3, GOLGA2, DPP9, BBS4, RBPJ, USP12, PIK3C3, ATP2A2, PLIN3, SAMSN1, SLC25A33, FBXO17, GPATCH4, BRD4, SLC25A3, RPS6KA5, EPB41, DSG2, SLC35D4, SCAI, AHDC1,
SMAP1, SRSF4, INO80, BLTP2, CPEB1, BRCA1, BAZ2A, MFSD11, RTN4, NETO2, ZNF207, KIAA1958, ZNF106, STX3, ZDHHC17, ACAP2, AGAP1, PPP2R5A, GPBP1, PDS5A, MBTD1, GART, CSNK1A1, AATF, CD2AP,
MFGE8, HOMER1, GATAD2A, PLIN4, ALDH1A2, SND1, PHLPP1, PPP1R14C, TRNAU1AP, ANKRD17, R3HDM1, GULP1, PPIL2, RHAG, GDI2, CEP85, UBC, EGLN1, TAF15, SKI, UFD1, ANKRD27, BAZ1A, CCNY, NOL4L,
PPP2R5C, GNGT1, ZBTB38, CHST11, GPC5, SPAG9, RABGAP1, MYO18B, HADHB, TCF3, METTL16, SLCO2B1, RPS16, ACO2, KPNA4, DIAPH1, RNGTT, FDFT1, TOX4, SMCHD1, MFN2, DNPEP, STAT5A, DYNC1LI2, HSPG2,
TMEM181, BPTF, GGT7, UQCRC1, FNDC3B, CEP57, MRTFB, MAPKAP1, SEPTIN9, SSH2, TMEM209, RBM6, PELI1, RPL10A, GARRE1, TMEM94, ATP2B4, CAPRIN1, RPL31, MGAT5, CACUL1, XPO4, RERG, BLTP3A, SCAF8,
DCAF5, HBG2, NOL9, MYO1D, PLD3, PNN, TRAK1, FBXO28, CTNNA1, MBNL1, RAPGEF2, TTC17, RPL30, AAK1, AKAP9, POT1, SAMD4B, HBS1L, PRPSAP1, PANK3, CARS1, IMMP2L, MRPS27, LUC7L, TP53,
MAPK6, FBXL13, ATG13, VTI1A, MTCH2, UBE3C, DNMT3B, ATP6AP1, MTF2, RALGDS, UBE4B, TASOR2, RALY, PIK3CA, POLR3E, USP3, CDH12, BZW2, RNFT2, STXBP5, MAP4, KLHDC10, FNDC3A, ROCK2, GPHN,
MCAM, SSR1, CEP85L, SSBP3, DLG1, ATF7IP2, FXR1, CCDC91, SOS1, RAD54L2, ASCC1, DNAJC2, PHACTR4, ABHD3, TRAP1, CLASP1, SLC20A2, CUX1, MKNK2, TRMT10B, ACTR2, LATS1, TNRC6C, EPRS1, WAC,
TOR1AIP2, UBE2D3, PPIG, MRPL3, UBE2E1, ZFAND3, CUL1, TXNDC12, CALU, PKN3, UBR1, GAB2, RBBP4, THRAP3, ELOF1, TNFAIP8, ZNF789, TNRC6A, ATP2C1, ENO1, CAB39, IPO9, CDK17, PTEN, PGM3,
PDSS2, DOCK8, INTS6, MORC2, AGAP6, NAA11, RHOH, NFIA, JMJD1C, NDUFAF2, SFXN1, CDC123, YES1, MYADM, CANX, PIP4K2A, RPS6KA3, YARS1, AGO3, ZEB2, TBC1D22B, FBXL20, BDP1, SH2B3, TRAPPC12,
SPTBN1, TXNRD1, MARCHF6, ATP5MC3, STYXL1, PGPEP1, CMTM4, CDC27, FOXO3, MCM6, MAP2K2, DAND5, FOXN2, SNRNP70, ZNF3, ETF1, FTSJ3, NCOA7, GDA, CCDC12, CPED1, CCT3, TNPO2, DIAPH3, DENND5A,
COMMD10, ZDHHC3, PRKCA, HERC1, SLC38A1, PRKCSH, HIPK3, TOP2B, PPP4R1, N4BP2L2, CYFIP1, STRN3, VCL, ZNF846, VPS45, MARCHF3, ADAMTS3, KANSL1, EIF4E, NPLOC4, UBE2V2, MPP2, NBAS, SLC1A5, SEL1L3,
SLC39A11, ADCY7, WDR59, TCAIM, CNOT4, FAT1, TUBB6, SFPQ, ARID3A, SAMD8, ABL1, GK5, COPS2, EIF2AK3, DTL, VMP1, TAF3, NUP93, WWP2, MGA, EMC3, ARID2, SSRP1, PSMB7, NCKAP1,
COP1, ACBD3, RAB3GAP2, DHX8, TAOK1, RYBP, TPM3, FAR1, ACSL4, IGF2BP2, TCF12, NR6A1, FASTKD1, PIK3C2A, SENP7, SORBS1, LTBP1, AFG2A, PRDM10, KPNB1, CFH, PRP4K, TIAM2, NFATC3, PAFAH1B2,
PTTG1IP, TSEN2, CHCHD3, STAU1, RAD23B, OGFOD1, NSD1, NUP133, TAF1D, ATP11A, RAB6A, ZNF212, ANKRD12, RSRP1, SLC19A1, TSLIG1, AARS1, SLC7A11, FLNC, USP47, INO80D, HARS1, MACF1, ARL5A, IQGAP1,
AIG1, DCP1A, TTC28, MBOAT2, CELF1, GALNT5, KDM6A, COA7, SCN9A, POLA1, LIMS1, NEBL, ALG13, NLRP1, DHCR24, ZNF655, DNM2, DENND1A, NEDD4, CARD11, PCSK7, IGBP1, NUP155, DPY19L1, IST1,
UBE2Z, NALF1, RAP1B, SPRED2, LIMD1, PARVB, VDAC2, BTRC, ADGRB3, TMEM131L, RERE, NRIP1, SYCP2L, RPS11, ARHGAP21, WDFY1, ARID4B, JARID2, POM121C, UBA6, OSBP, CDK13, SLC39A10, KMT2C
